# APCDD1L

Organism: Homo sapiens
Source: CM4AI KOLF21J CRISPRi Gene Perturbation Atlas, Harmonizome

Up-regulated genes (209):
HES3, TGM7, ARHGEF15, MCEE, PDE6A, RNASE1, PRR18, EBF2, CABCOCO1, GZMM, DNAJC17, OR2AT4, LRRC10B, ADRB1, PNOC, CBY2, SSH1, GSTT2B, KISS1R, OTP, HLF, TIMM13, HTATIP2, SHCBP1L, MEIKIN,
TFPI, FAM161A, CRHBP, NR0B1, HSPB9, TMEM219, BSND, TDRD10, ARSF, AP5B1, UBAP2L, SUSD2, SLC26A7, MS4A18, RSPH4A, LTBP2, MTMR11, PRKCB, PLK5, TIGD3, SAGE1, SMIM5, LRRC74B, FBXL22, ITLN2,
PLK4, OR2B6, CCL18, SYNPO, MICAL3, RIMBP3, LGALS2, SH2D1B, CIAO1, C19orf67, RPA4, LY6G6D, TM4SF18, FKBP1C, SLTM, XKR3, LRRC56, CA1, ZAP70, TTC9B, FNDC8, DNAJC15, PTGES, GASK1B, GABRA6,
KIAA1755, SMTN, GSG1L2, PKD2L1, ZNF648, ATOH7, SOHLH1, BMP5, PPAN, FGF7, OTUD5, IMPG2, GPR61, DLL4, PHKA1, FOXA2, DUSP28, LORICRIN, CCDC83, DYNLT2B, SNX20, BHLHA9, FBXO40, CBLN3, CXCR6,
ASIC4, GHRH, CTCFL, COX8C, ST6GALNAC1, FGF11, DRD3, ADH1A, VWC2L, HIC1, PRR35, NR1H4, LRRC73, GBA2, CXCL2, PRDM13, APOL3, CFDP1, RGS13, CEACAM21, SLC15A5, OTOP2, SYT15, STAB1, CAPNS1,
FECH, SLC6A2, SPINK14, RNF183, CCL15, C2orf72, GTF2A1L, CA5B, MYH4, DHX33, CLCNKB, KRT23, GGT5, PRSS55, BTK, CDH19, GALNT9, OR2AG1, TNFRSF19, IL5, COLEC11, PCDHGB3, TBX3, KNG1, LBX2,
ASGR2, TEX29, FAM53A, ABCC12, SCGB1A1, NPFF, H2AC4, EEF1AKMT4, SHISA8, HRH4, SLC9A3, SLAMF1, EFCAB8, TSSK4, ZNG1F, TAMALIN, HORMAD1, AOC1, DEFB134, ZNF705D, ZNF595, FAM32A, CCDC190, IL36R, ALX4,
GOLPH3, TMPRSS4, EDN3, CHAT, OR2A5, TMC2, PTP4A1, MISP, GCGR, ERGIC2, MYBPC3, LCAT, IFTAP, MZB1, RFPL2, OR56A4, CACNA1F, LRTM2, EDN2, ZC3H12D, IGFBP1, KCNH4, UQCRQ, NIPAL4, PNLDC1,
ITGAD, RNF41, ICAM4, SPATA31G1, UAP1, PPP1R9B, POU2AF1, CELF6, RGPD3
